LJP005 HA1E 24H-pelitinib-10
Homo sapiens, Enrichr library LINCS L1000 Chem Pert

Set type: genes differentially expressed after treatment with a drug or compound
Resource: https://clue.io/

Up-regulated or higher (147):
ADIRF, AHSA1, AKR1C1, AKR1C2, ANKRD12, ARAP2, ATF3, ATP6V1C1, ATP6V1D, AVPI1, BAG3, BAMBI, BANP, BCL6, BLNK, BMP2, CA2, CCND3, CCNL1, CD163, CD52, CDK5R1, CEBPB, CHAC1, CHD1,
CHORDC1, CKS2, CLEC3B, CRYAB, CTH, CTTN, DCP2, DDIT3, DNAJA1, DNAJB1, DNAJB2, DNAJB4, DUSP1, DUSP6, EGR1, FAM131A, FOS, GADD45B, GAL, GBA3, GEM, GNPDA1, GPER1, GPNMB, GPX3,
H1-2, H2AC6, H2AC8, H2BC12, H2BC12L, H2BC4, H2BC5, H2BC7, H2BC8, H2BC9, H3C10, HBB, HECA, HES1, HEXIM1, HLA-DQA1, HMOX1, HSPA1A, HSPA2, HSPA6, HSPB8, HSPH1, HTATIP2, ID1, ID2,
ID3, IER5, IFRD1, IGKV1-5, IL10RA, IRS2, IST1, JMJD6, KHDC4, KLF4, KLHL24, LCP1, MAFB, MAFF, MAP1LC3B, MCOLN1, MICB, MSX1, MT1M, MXI1, NEAT1, NUP58, NXF1, OSER1, PCGF1,
PELI1, PHYH, PIK3CA, PLEKHB2, PMAIP1, PPP1R15A, PTEN, PTPRO, RAD23A, RALA, RASA4, RETREG2, RGCC, RGS2, RIT1, RNMT, RRAGC, RSRC2, RUBCN, S100P, SERPINB2, SERPINF1, SLC2A3, SLC38A2, SLC6A8,
SMIM7, SPARCL1, SPP1, SQSTM1, STX3, SULT1A1, TDO2, TGIF1, THBD, THEMIS2, TMEM70, TOB1, TRBC1, TRIM36, TSPYL2, UBE2S, UPP1, WSB1, ZFP36, ZNF165, ZNF274, ZNF331

Down-regulated or lower (136):
- COL3A1 (collagen type III alpha 1 chain)
- CFH (complement factor H)
- TMEM165 (transmembrane protein 165)
- EGF (epidermal growth factor)
- ACOX2 (acyl-CoA oxidase 2)
- NID2 (nidogen 2)
- ALOX15B (arachidonate 15-lipoxygenase type B)
- CALR (calreticulin)
- LDOC1 (LDOC1 regulator of NFKB signaling)
- FBN1 (fibrillin 1)
- NELL1 (neural EGFL like 1)
- DUOX2 (dual oxidase 2)
- ITGA6 (integrin subunit alpha 6)
- LRIG1 (leucine rich repeats and immunoglobulin like domains 1)
- TGFB1I1 (transforming growth factor beta 1 induced transcript 1)
- SKIC8 (SKI8 subunit of superkiller complex)
- CD59 (CD59 molecule (CD59 blood group))
- TRIM22 (tripartite motif containing 22)
- SKIC2 (SKI2 subunit of superkiller complex)
- CDH6 (cadherin 6)
- SULT1C2 (sulfotransferase family 1C member 2)
- EFEMP1 (EGF-like fibulin extracellular matrix protein 1)
- NR2F2 (nuclear receptor subfamily 2 group F member 2)
- IGFBP7 (insulin like growth factor binding protein 7)
- THBS1 (thrombospondin 1)
- AMIGO2 (adhesion molecule with Ig like domain 2)
- RRM2 (ribonucleotide reductase regulatory subunit M2)
- SPOCK1 (SPARC (osteonectin), cwcv and kazal like domains proteoglycan 1)
- PSMG1 (proteasome assembly chaperone 1)
- TBC1D4 (TBC1 domain family member 4)
- PLAT (plasminogen activator, tissue type)
- HLA-DQA1 (major histocompatibility complex, class II, DQ alpha 1)
- ADAM12 (ADAM metallopeptidase domain 12)
- SORD (sorbitol dehydrogenase)
- SMARCC1 (SWI/SNF related BAF chromatin remodeling complex subunit C1)
- PRSS23 (serine protease 23)
- PBX1 (PBX homeobox 1)
- IDH2 (isocitrate dehydrogenase (NADP(+)) 2)
- PXDN (peroxidasin)
- RHOBTB3 (Rho related BTB domain containing 3)
- GALNT1 (polypeptide N-acetylgalactosaminyltransferase 1)
- OLFM4 (olfactomedin 4)
- AGPAT5 (1-acylglycerol-3-phosphate O-acyltransferase 5)
- VCAM1 (vascular cell adhesion molecule 1)
- LOX (lysyl oxidase)
- AGA (aspartylglucosaminidase)
- LAPTM4B (lysosomal protein transmembrane 4 beta)
- COL11A1 (collagen type XI alpha 1 chain)
- LOXL2 (lysyl oxidase like 2)
- MET (MET proto-oncogene, receptor tyrosine kinase)
- DLK1 (delta like non-canonical Notch ligand 1)
- TACSTD2 (tumor associated calcium signal transducer 2)
- SLC2A6 (solute carrier family 2 member 6)
- BLVRA (biliverdin reductase A)
- ANOS1 (anosmin 1)
- COL14A1 (collagen type XIV alpha 1 chain)
- LOXL1 (lysyl oxidase like 1)
- F2R (coagulation factor II thrombin receptor)
- PSPH (phosphoserine phosphatase)
- PRKDC (protein kinase, DNA-activated, catalytic subunit)
- LRRC17 (leucine rich repeat containing 17)
- SLC16A4 (solute carrier family 16 member 4)
- WFDC2 (WAP four-disulfide core domain 2)
- ACSL5 (acyl-CoA synthetase long chain family member 5)
- SPARC (secreted protein acidic and cysteine rich)
- DHCR24 (24-dehydrocholesterol reductase)
- MAGED1 (MAGE family member D1)
- SLC38A10 (solute carrier family 38 member 10)
- RARRES1 (retinoic acid receptor responder 1)
- COL5A2 (collagen type V alpha 2 chain)
- BNIP3L (BCL2 interacting protein 3 like)
- NAP1L1 (nucleosome assembly protein 1 like 1)
- COL4A1 (collagen type IV alpha 1 chain)
- G3BP1 (G3BP stress granule assembly factor 1)
- GSTM3 (glutathione S-transferase mu 3)
- TNS3 (tensin 3)
- DEPTOR (DEP domain containing MTOR interacting protein)
- ASCC3 (activating signal cointegrator 1 complex subunit 3)
- ALCAM (activated leukocyte cell adhesion molecule)
- TGFBR2 (transforming growth factor beta receptor 2)
- CKAP4 (cytoskeleton associated protein 4)
- CD58 (CD58 molecule)
- FKBP14 (FKBP prolyl isomerase 14)
- TMEM123 (transmembrane protein 123)
- WWTR1 (WW domain containing transcription regulator 1)
- COL1A2 (collagen type I alpha 2 chain)
- GALNT2 (polypeptide N-acetylgalactosaminyltransferase 2)
- MYH10 (myosin heavy chain 10)
- IGFBP3 (insulin like growth factor binding protein 3)
- SFRP1 (secreted frizzled related protein 1)
- ADAM10 (ADAM metallopeptidase domain 10)
- FNDC3B (fibronectin type III domain containing 3B)
- WNT5A (Wnt family member 5A)
- FAT1 (FAT atypical cadherin 1)
- NNT (nicotinamide nucleotide transhydrogenase)
- TNFAIP2 (TNF alpha induced protein 2)
- SEMA3A (semaphorin 3A)
- NREP (neuronal regeneration related protein)
- SRSF7 (serine and arginine rich splicing factor 7)
- LAMC1 (laminin subunit gamma 1)
- OXTR (oxytocin receptor)
- TGM2 (transglutaminase 2)
- CDH2 (cadherin 2)
- SERPINE2 (serpin family E member 2)
- CFI (complement factor I)
- SEPTIN2 (septin 2)
- EPHB2 (EPH receptor B2)
- NBN (nibrin)
- MARCKS (myristoylated alanine rich protein kinase C substrate)
- SVIL (supervillin)
- AUTS2 (activator of transcription and developmental regulator AUTS2)
- PDHB (pyruvate dehydrogenase E1 subunit beta)
- PKP4 (plakophilin 4)
- TNFSF10 (TNF superfamily member 10)
- DAB2 (DAB adaptor protein 2)
- MYLK (myosin light chain kinase)
- GBP1 (guanylate binding protein 1)
- DKK3 (dickkopf Wnt signaling pathway inhibitor 3)
- SULF1 (sulfatase 1)
- CCNE2 (cyclin E2)
- SEC23A (SEC23 homolog A, COPII component)
- SPTSSA (serine palmitoyltransferase small subunit A)
- LCN2 (lipocalin 2)
- GPC4 (glypican 4)
- KCNMA1 (potassium calcium-activated channel subfamily M alpha 1)
- DLD (dihydrolipoamide dehydrogenase)
- SMAD3 (SMAD family member 3)
- CSGALNACT1 (chondroitin sulfate N-acetylgalactosaminyltransferase 1)
- COL5A1 (collagen type V alpha 1 chain)
- PALLD (palladin, cytoskeletal associated protein)
- DPYSL3 (dihydropyrimidinase like 3)
- PGM1 (phosphoglucomutase 1)
- PDZK1IP1 (PDZK1 interacting protein 1)
- PDGFC (platelet derived growth factor C)
- NOTCH2 (notch receptor 2)
- RRAGA (Ras related GTP binding A)
